# SEMA3E

Organism: Homo sapiens
Source: Harmonizome dataset LINCS L1000 CMAP CRISPR Knockout Consensus Signatures
Set type: gene perturbation
Association: gene-gene associations by differential expression of gene A following perturbation of gene B
Measurement: gene expression by L1000 assay

sema domain, immunoglobulin domain (Ig), short basic domain, secreted, (semaphorin) 3E. Semaphorins are a large family of conserved secreted and membrane associated proteins which possess a semaphorin (Sema) domain and a PSI domain (found in plexins, semaphorins and integrins) in the N-terminal extracellular portion. Based on sequence and structural similarities, semaphorins are put into eight classes: invertebrates contain classes 1 and 2, viruses have class V, and vertebrates contain classes 3-7. Semaphorins serve as axon guidance ligands via multimeric receptor complexes, some (if not all) containing plexin proteins. This gene encodes a class 4 semaphorin. This gene encodes a class 3 semaphorin. Multiple transcript variants encoding different isoforms have been found for this gene.[provided by RefSeq, May 2010] (NCBI Entrez Gene Database, 9723)

Increased expression (249):
DNMT3A, POLG2, SFRP1, RBM34, S100A7, CD200, ZDHHC6, CXCL8, KRT17, SPRR3, RGS4, MAGEA3, HSP90AA1, MAL, S100A9, SLC2A3, TPM4, IGLL1, CEACAM1, KRT7, JPT1, ANXA1, SYNE3, ADD3, KRT14,
TFPI2, SMAGP, POSTN, RNF125, HSPD1, IKBKE, P3H2, MALL, GPM6B, HSPA8, PXDN, SELL, LY6D, CRABP2, GABRP, XPO7, IL2RG, MPO, SIRT3, RHCG, CRABP1, SLC7A7, PFKFB3, MZB1, CCNA2,
FXYD5, KRT5, CRYAB, ASS1, KRT19, PPP1R16B, FGFBP1, COG7, TP53I3, TPK1, AIM2, RALB, CEACAM6, MT1X, PI3, PNMA2, GPI, RAB6B, PLAAT3, NPIPB3, H2BC5, H2AC6, REEP5, ASAP1, SCPEP1,
NHERF1, EFHD1, P2RX5, SPINT2, RFTN1, CX3CL1, KLK10, SPRR1B, LGALS3BP, PLS3, ENTREP1, HSPH1, BBOX1, TRIM22, SERPINB4, CXCL12, FABP5, HOXB7, SERPINB9, S100A2, TRIP6, NEFM, SLPI, TADA2A, UCHL1,
PLIN3, PFKP, RRAGD, LAMP3, KLF7, FGF1, KLK13, IRF4, JMJD6, SERPINB1, IFIT3, CTSZ, FLT3, PDE4B, PDZK1IP1, WARS1, C1GALT1, SKAP2, SOX10, HACD3, TNFSF10, SPRR2B, LAMC2, ATP6V1H, OSTF1,
PRKCH, MT1H, MT1G, SERPINB2, MIA, HSPA5, HEATR1, OAS2, IFI16, EIF2S3, LASP1, KLF6, FSTL1, SAMD9, CHST11, TRH, DNTT, TRMT2B, ABHD17B, KRT6A, RBMS1, MINK1, TRIM29, MID1IP1, SSR3,
MYO1B, SERPINH1, ID3, LAIR1, DNAJA1, KRT13, IRF1, THBS2, NLRP2, CD3D, IFITM2, IL32, SLC4A1, HSPA9, CD69, RTCA, BPGM, DSG3, KPNA2, MXI1, SERPINE2, IL1RN, SET, KRT16, ANXA2P2,
SNHG14, FAM222B, AKR1B1, ZNF195, CYP27B1, DOK5, CD79B, TCL1A, ZEB2, PLAUR, SLC6A14, ATG3, PITX3, CAPN3, SMCO4, HMBOX1, POU2AF1, GOLM1, IKZF1, FOLR1, ABHD4, TARBP1, ARHGDIB, SEPTIN6, STC2,
NRN1, WASF2, ARMCX1, YWHAH, LBH, PMAIP1, NOLC1, PIK3CD, ARHGEF6, BTG3, MT2A, DDIT3, MYCN, PUF60, CXCL5, GCNT3, GNAS, MSN, QRSL1, CTSS, PNN, GNA13, ACTA2, TMPRSS11E, TPBG,
SPINK5, ARHGEF18, AHSA1, EZR, SAP30BP, CHST3, MKI67, LYST, HSP90AB1, ITM2C, TMEM140, PRKCA, FXR1, RAB11FIP1, GLDC, CSRP2, HSPA6, GOLT1B, GDF3, MAST3, PLP1, GJA1, PLCXD1, SH3BGRL3

Decreased expression (249):
GAPDH, USP7, TM9SF3, MAP7, DEGS1, TPSAB1, DACH1, FOXF1, RNASE1, MANSC1, CLU, SLC38A1, GRIA2, ARHGEF12, CDS1, TBC1D9, EFNB2, TNNT1, SLC26A2, REEP1, PDLIM3, CST3, ESR1, DES, HNMT,
PLD3, TXNIP, PLA2G2A, TOX3, WNT5A, ALDH1A1, CLGN, SELENOP, CHN2, BASP1, PID1, MSLN, HSD11B1, KRAS, MEIS1, ADAMDEC1, PLEKHF2, PCP4, EXPH5, LYZ, TBC1D12, GPX3, FCER1A, RTN2, PRG2,
UGT2B17, MTCL1, KIF5B, CPS1, SMPDL3A, GPNMB, EEF1A2, NUCKS1, NEFH, SPAG16, BRD2, IGFBP1, ROBO1, ADAM9, AZGP1, TIMP3, GLCE, SCGB2A1, CLCA1, RUFY3, AGR2, SLC7A11, PLA2G7, C1R, TMEM158,
KCND3, ENPP1, KANK1, SLC44A4, PHACTR2, RAI2, ATP2B1, ELOVL4, FOXA1, PRPF40A, PDLIM5, MAP3K5, AKR7A2, PERP, FTH1, INTS6, GPM6A, COL18A1, FGFR3, CFH, SCARB2, NMU, CPVL, PDPK1, OSR2,
PRMT1, REG3A, GATA6, HBB, ATP5ME, DCN, ETS2, ZDHHC11, FRZB, MB, ITGAV, GUCY1B1, PDXDC1, APOC2, DPM3, MBL2, NAA15, EFR3A, OLFM4, RPS5, KIAA0232, HMGN5, SGMS1, SERPINF1, PTPRD,
ZBTB38, SEC24A, TSPAN13, TMEM165, EPHB2, UBE2S, ADH1C, PHTF2, SPON1, CAMKK2, ZSCAN31, TFF3, AKR1C4, PBK, FOXF2, SPARCL1, PCSK1, PPA2, DEFA5, IRS1, BAD, INSM1, MLF1, SYNGR3, TLE2,
THAP12, TUFT1, SLC3A1, SCG5, NCKAP1, AZF1, UGT2B4, WASHC3, COL4A5, PCCA, ANXA4, MATCAP2, PYROXD1, TMEM176B, QPCT, HMGCS2, TPPP3, MED13L, TDO2, APOD, DOCK4, NHS, STAG2, THBS1, MYO6,
TFR2, BCAS1, TYROBP, SH3BGRL, UBE2D3, EMP2, TMEM14B, PCK1, CD1E, MGAT2, CCL19, UGT2B15, ABCD3, LMNA, PRKAR2B, PLA2G12A, GREM1, ARL5A, KCTD3, CHI3L1, TRHDE, ECI2, HS3ST3A1, SUCO, DNAJA3,
NLGN4X, PPP1CC, EPHA4, SLIT2, RAMP1, GCLC, NKX2-2, ZNF12, RAB40B, CEBPA, CADM1, ELOB, RLIG1, KMT5B, SEPTIN10, PPP1R2, PER3, NME3, RAP1A, TNFAIP6, IFT81, SNHG32, PBX1, BMPR1A, FBXO3,
TRIM8, AMDHD2, TBX3, AMBP, CPB1, RNF115, CD163, TAF15, TPD52, JCHAIN, NVL, MSMB, IL1R1, SERF2, DNAJB14, TRAPPC3, MYO1D, RCAN2, TMSB15A, HSD17B2, SEMA4C, SLC39A8, NDUFA3, TSPAN9

Link: https://ncbi.nlm.nih.gov/gene/9723
